Organism: Homo sapiens
Source: Harmonizome dataset LINCS L1000 CMAP Chemical Perturbation Consensus Signatures
Set type: small molecule perturbation
Association: gene-small molecule associations by differential expression of gene following small molecule perturbation
Measurement: gene expression by L1000 assay

Increased expression (208):
PAPSS1, ARHGEF5, PJA1, FASTKD2, TAS2R10, PDS5A, SEPTIN2, BDH2, DLGAP5, MTO1, AKT1, SPTLC1, CHMP3, FCGRT, TBC1D19, POT1, TSPAN3, RPP30, UGP2, SEM1, ATRAID, KRCC1, CLEC2B, TMEFF1, MSANTD2,
TRMT61B, GTF3C3, GUF1, CHEK1, PPA2, RHEBP1, HSPA1A, DCAF17, DUSP11, CD34, CDC123, QSER1, NCK1, FN3KRP, CYTL1, XRCC4, UTP25, TPK1, TFG, ZNF189, MNAT1, FEZ2, WDR33, SLC38A6, CBR1,
SPTLC2, UBR7, MDH1, UBE2K, H2BC9, DOCK1, NUDT3, GLT8D2, METTL9, SCP2, GNB1, ANXA4, SERPINI1, ERLIN1, EZH2, HACD1, RTCA, BDH1, SOX11, DR1, SCN5A, VIM, MYEF2, SIX1, PTTG1IP,
ZNF638, KIN, ADD3, SECISBP2, KIF11, PKIA, CALML3, RBM7, DEPDC1B, MLH1, TDP1, PER3, RABEPK, DDX50, WDR12, TM4SF1, PSMD10, CTAGE9, CASP7, ATP7B, PIGG, RAB28, UBE2A, TBCA, GPALPP1,
SEC61A2, APLNR, MTX2, SIAH1, KIAA0586, BHLHE40, UBE2D4, SPG21, NDUFA10, ARL5A, PDK1, NUP62, PAAF1, HIKESHI, THUMPD2, ATXN3, USP7, FAM149B1, ZMAT4, SHB, TP53TG1, CAMKV, ZNF175, KRT37, BAG4,
DNASE1L1, PIH1D1, CLN5, TOM1L1, DARS2, LSM1, CRBN, SPATS2L, CDK2, RAB4A, HDAC2, E2F5, TCF12, DBR1, IL3, HTN1, TMEM59, SCFD1, ADK, APAF1, UBE2V1, STAM, IL2, AGPS, INTS12,
LYPD3, RNF170, KIF2A, ATP6V0A2, PSMB9, SOX9, RFC1, PBK, DTYMK, COX7A2, RIT1, RWDD3, ABI2, PPID, COPS8, EAPP, AKR1B10, LUC7L2, CEMIP2, RB1, DLL3, OSER1, GLB1, SENP7, TRMT11,
URI1, HP1BP3, TMEM243, NIN, NHERF2, AP3B1, SEPTIN11, ASF1A, VAMP3, IL21, FIRRM, SMYD2, MFN1, SNHG32, ARPP19, TMEM33, PSMD14, NPY5R, PEX3, RSL1D1, CTNNA1, AKR1C3, NSD2, METTL8, MTRF1,
MAN2A1, EXTL2, LANCL1, KERA, RTF2, NRGN, SORD, TSC22D1

Decreased expression (283):
UBE2O, CSK, ATP5F1D, SF3A2, DEPDC5, ASCC2, VAV1, DOCK3, PPIP5K1, SMARCB1, CES3, BRD4, SFXN1, SCAMP5, PLA2G2D, COPE, MED15, ARID5A, MMP15, POLR2A, WBP2, IGF2BP2, PTK2B, GLG1, SAFB2,
KDM5C, PRKCSH, TRAPPC14, PPP1R10, RNF40, TSPYL2, MRPL4, SEC24C, MLF2, NBPF10, UBXN6, KMT2B, RNF123, RHBDD3, TTC19, NPRL3, LPAR2, HECTD4, RNF187, GMEB1, DCAF15, ADGRE2, RUNX3, YJU2B, GGT1,
TKFC, RNF2, NARF, BCL7A, TLN1, STIMATE, PPCDC, MIA3, KANK1, MAP2K2, SF3A1, PRMT2IP, LRRN2, TMEM147-AS1, BIK, GTF2F1, ZNF580, GDF15, SUGP1, LIMK2, TMCC2, TAF5L, CLIP2, RPP38, NUP133,
CILP, ZBTB48, ATP2B2, ILF3, GGA3, DMRT1, ACHE, SF3B4, MISP, GTPBP1, PPP1R17, INSR, HSF1, NPLOC4, PYGB, TBC1D10B, MORC2, ZER1, MOK, CAMSAP2, LZTR1, PSME3, EP300, CCNE1, PWWP3A,
MAU2, JMJD4, RANBP3, ZGPAT, AHCY, PRPF8, NAA50, HMGA1, FBXO41, NRXN2, CD81, INTS1, SPECC1L, HARS1, PLXNB2, MT1H, BAZ2A, CELF1, KATNIP, NOC4L, CACNA1D, TCP11, DMTN, PIN1, DENND4B,
CABIN1, RANGAP1, FUT1, FKBP8, MAP4K1, MRTFA, USP32P2, STAG3, XYLT1, GPNMB, MAZ, SH3GL1, HIP1R, MT1HL1, R3HDM4, PFKFB3, CYBC1, STAP2, CTSW, GAPVD1, CNNM3, EIF4G1, GOLGA8A, SIL1, RNASEL,
OSBP2, PPP6R2, POLRMT, CADPS2, GATAD2A, HNRNPH1, TRAPPC9, SUPT5H, ADAM30, ARID3A, RBM38, SLC1A5, THOC5, AOC3, PA2G4, RAD54L2, ENGASE, NUP214, DENND1B, PATZ1, MYO9B, SIM2, MMP12, SIPA1, DENND3,
FURIN, CDC34, EIF4ENIF1, ADAM19, ENTREP1, LEFTY1, SRSF11, NCOA3, ZMAT5, RBM42, PRRC2A, TMPRSS2, DDB1, ASIC2, POLR2J4, USB1, CAMK2G, RECQL5, ZP2, SFI1, CTSB, MCAT, PLA2G7, EIF3D, CBLN1,
PITPNC1, PRF1, ERCC1, GON4L, DPP6, XAB2, CARM1, NAPA, TRIM28, MAST2, SYNGR3, LAMA4, CRTC3, GGTLC1, SUPT6H, RPS28, DHX30, NOTCH4, ADAP1, BRD1, KCNK10, REX1BD, WDR6, MICAL1, RGS13,
PIEZO1, FYCO1, DNAL4, SNAPC4, CAMTA2, MYT1, CENPT, ATG2A, PPP1CB, TENM1, NDUFB2-AS1, ACAP1, ACOT11, SH2D2A, IKBKB, RSPH14, LAT2, GCAT, MTMR9, CYRIA, ERI3, CHIT1, SLCO3A1, SRRT, ZNF506,
MAPKAPK3, GTF3C1, KRT8, KRT19, SLC27A3, ZBTB44, TUBG1, TMEM80, TRABD, HERC5, HOXC6, IL2RB, ZSWIM8, SRSF6, PRND, WDR73, SMURF2, MMP2, RASL12, SCAMP4, SMTN, LRRC40, RAD23A, RNF31, MAP3K20,
LIMD2, NOP56, ECHDC2, H2AC25, SGTA, DESI1, GMPR, LONP1

Gene list: BRD-K71493640
